Organism: Mus musculus
Source: Enrichr library HDSigDB Mouse 2021
Set type: gene signatures collected for Huntington's disease research
Resource: https://www.hdinhd.org/

Genes (777):
Abcb6, Abhd1, Abhd12, Abhd14a, Abhd4, Ablim1, Abra, Abraxas1, Abtb1, Acaa2, Acad8, Acadvl, Acot1, Acot13, Acot4, Acsf3, Acsm1, Acy3, Adap1, Adat1, Adprm, Afg2b, Agrp, Ahsp, Aig1,
Ajuba, Akap14, Akap8l, Akr1a1, Akr1b7, Alad, Alg11, Alg14, Alpk1, Amotl2, Angpt2, Angptl4, Ankrd13d, Anks3, Ano3, Anxa7, Aopep, Ap1ar, Aplp2, Aprt, Aqp11, Araf, Arhgap8, Arhgef10, Armcx6,
Arrdc1, Asah1, Atat1, Atf6b, Atl1, Atoh8, Atp2b3, Atp6v1e1, Atp6v1g1, Atpsckmt, Atrn, Auh, B4galt3, Bag4, Bbs9, Bcam, Bdh2, Bend6, Bet1l, Bicc1, Bicdl1, Btbd6, C1qtnf1, C1qtnf2, Cadm2,
Calml4, Capn3, Casp6, Cat, Cav3, Cc2d2a, Ccdc122, Ccdc159, Ccdc174, Ccdc28a, Ccdc77, Ccdc91, Ccdc97, Ccser1, Cd276, Cd300lb, Cd74, Cd81, Cdan1, Cdh2, Cdkl1, Cdkn1c, Cela1, Cep250, Cep63,
Cep78, Cfap69, Cfd, Chchd2, Chchd2l2, Chchd6, Chpf2, Chpt1, Chst14, Cibar2, Cimap2, Cited2, Cited4, Ckm, Clcc1, Clcf1, Clcnkb, Clk1, Clk4, Clstn1, Clu, Cmas, Cndp1, Cnksr1, Coasy,
Col2a1, Col4a1, Coq5, Coq8a, Coq9, Cplane1, Cpq, Creb3, Creg1, Cryab, Crybb2, Cryl1, Crym, Csad, Csrp3, Cstb, Ctnnal1, Ctrb1, Ctsb, Ctsd, Ctsl, Cxcl10, Cxcl11, Cxcl16, Cyb5r3,
Cyren, Dap, Dctd, Deaf1, Decr1, Dele1, Dhrs1, Dhrs11, Dipk1a, Dll4, Dlx3, Dnaaf4, Dnaja3, Dnm3, Dolk, Dpep2, Dpep3, Dph1, Dpp7, Dppa4, Dqx1, Drc4, Dtd2, Dvl3, Dync2i1,
Dync2li1, Ece2, Ech1, Eci1, Eci3, Eda2r, Eef2kmt, Eepd1, Efemp2, Eif4a2, Elk1, Elp6, Emc4, Emc9, Eno3, Enoph1, Eola1, Epdr1, Ephx1, Ephx2, Erlec1, Ero1b, Exo5, Ext2, Fahd2a,
Fam117b, Fam13a, Fam13b, Fam161a, Fam184a, Fam219a, Fam219b, Fam3a, Fam3c, Fam89b, Fancf, Fars2, Fas, Fastk, Fbp2, Fbxl20, Fbxl4, Fbxo6, Fbxo8, Fbxo9, Fgf16, Fgf21, Fig4, Filip1l, Fitm1,
Fkbp14, Fkbp7, Flna, Flrt3, Fstl3, Fuca2, Fuz, Fxn, Fzd2, Gaa, Gabarapl1, Gadd45a, Galm, Galnt11, Gamt, Gas1, Gatad1, Gdf5, Ggh, Ghitm, Gip, Gm2a, Gmpr, Gnb3, Golim4,
Golm1, Gpld1, Gpr137b, Gpr146, Gpr160, Gprasp1, Gprasp2, Gpx1, Gpx8, Grk6, Grwd1, Gsap, Gsta13, Gstm2, Gstm5, Gstm7, Gstt1, Gstt2, Gykl1, Habp4, Hacd1, Hace1, Hadh, Hapln2, Hcst,
Hdac11, Helq, Henmt1, Hibadh, Hibch, Hmces, Hmgcll1, Hmgcs2, Hoga1, Hoxd4, Hpgd, Hrh3, Hsdl2, Hsf4, Hspb8, Htatip2, Htra2, Htra4, Hus1, Hyal1, Iah1, Iffo1, Ifi44l, Ifitm1, Ifitm2,
Ift122, Ift80, Igf1r, Igfbp6, Igfn1, Il15ra, Il1rap, Inka2, Inpp1, Inpp5j, Insl6, Insyn1, Iqcb1, Irak1, Irak2, Irf3, Irf7, Isg20, Itfg2, Itm2b, Itsn2, Izumo4, Jam3, Josd2, Kansl2,
Kash5, Kcnh6, Kcnip3, Kctd13, Keap1, Kif7, Kifc2, Kifc3, Klf11, Klhdc8b, Klhl35, Krcc1, Krit1, Krtcap3, L3hypdh, Lamb1, Lancl1, Large2, Lcn12, Ldhb, Letm2, Lipt2, Lmln, Lpxn, Lrfn4,
Lrfn5, Lrp6, Lrpap1, Lrrc14, Lrrc41, Lrrc52, Lrrc75b, Lrsam1, Luc7l, Lztfl1, M1ap, Mab21l4, Macrod1, Map3k4, Mapda, Mapre3, Marchf3, Mast2, Mat2b, Mau2, Mbip, Mbtps1, Mccc2, Mcub, Mdm2,
Megf9, Metap1d, Mfge8, Mgat2, Mgmt, Mgst1, Mical2, Micall2, Mios, Mipol1, Mlycd, Mmab, Mmp24, Mocos, Mogat2, Morn2, Mov10, Mpnd, Mpv17, Mrm1, Mrpl51, Msra, Mss51, Mt3, Mterf4,
Mtrex, Mturn, Mtus2, Mus81, Mustn1, Mx2, Mybpc2, Myl9, Naa20, Naa35, Nacc2, Napa, Nat14, Ndufb10, Ndufv3, Nek1, Neo1, Neurl2, Nexn, Ngly1, Nhlrc1, Niban1, Niban3, Nid2, Ninl,
Nit1, Nit2, Nmrk1, Nnmt, Nob1, Nod1, Nol3, Nomo1, Npc2, Nppb, Nqo1, Nrbp2, Nrn1l, Nsfl1c, Nsmaf, Nt5c, Ntn3, Ntsr2, Nudt18, Nudt6, Nudt8, Nup210, Nup37, Nxn, Obp2a,
Obp2b, Ogg1, Olfm2, Olfml3, Orai3, Ormdl2, Osbpl5, Osgepl1, Osgin1, P3h3, Pacc1, Pah, Pank2, Panx2, Paox, Paqr4, Parl, Parp16, Parp8, Patj, Pbx4, Pclo, Pcolce, Pcolce2, Pcp4,
Pde4dip, Pdf, Pdgfc, Pdhb, Pdlim4, Pdzd11, Pex10, Pex11a, Pex5l, Pgap4, Phf1, Phlda2, Phlda3, Phlpp1, Pigt, Pigv, Pik3c2g, Pink1, Pinlyp, Pir, Pkd2, Pla2g2c, Plaat3, Plbd2, Plekha5,
Plekhh3, Plin5, Pln, Plpp1, Plpp3, Pmm1, Pnck, Poglut3, Polr1a, Polr3gl, Polr3k, Ppcs, Ppm1j, Prag1, Prdm2, Prdx2, Prdx5, Prkcg, Prkch, Prkn, Proca1, Procr, Prpsap2, Psmb9, Psmd5,
Pstk, Ptdss2, Ptn, Ptpn21, Ptpra, Pxmp4, Pyroxd2, Rab11fip2, Rab20, Rab24, Rab3d, Rab3il1, Rabac1, Rabgap1l, Rad52, Radil, Rapsn, Rasl11a, Rassf6, Rbfox3, Rbm4, Rbm4b, Rce1, Rec8, Rerg,
Retsat, Rexo2, Rfesd, Rft1, Rgs11, Rgs13, Rhbdl1, Rhov, Rit1, Rnf207, Rps6ka5, Rpusd3, Rpusd4, Rragd, Rsbn1l, Rsrp1, Rusf1, S100a10, S100a16, Sarm1, Sat2, Sbds, Scg5, Scgb1c1, Schip1,
Sdc2, Sdhaf2, Sdhaf4, Sdr39u1, Selenos, Septin10, Serpinf1, Serpini1, Sesn3, Setmar, Sfxn3, Sfxn4, Sfxn5, Sgce, Sgk1, Sh3bgr, Sh3bgrl, Sh3kbp1, Sh3tc1, Sh3yl1, Shox2, Sil1, Sirt3, Sirt4, Skida1,
Slc11a1, Slc25a11, Slc25a23, Slc25a26, Slc25a4, Slc25a42, Slc26a11, Slc27a1, Slc27a3, Slc2a4, Slc30a1, Slc33a2, Slc35d2, Slc39a3, Slc43a1, Slc48a1, Slc49a4, Slc50a1, Slc5a5, Slc66a1, Slc67a1, Slc7a4, Slc9a2, Slc9b1, Slit2,
Smad9, Smarcd3, Smim14, Smpd1, Snai2, Snca, Sncg, Snrnp48, Snx15, Snx17, Snx20, Snx32, Snx33, Sod1, Sod2, Sord, Sorl1, Spaca6, Spag1, Sparc, Spats2l, Spidr, Spint2, Spns1, Sqor,
Sqstm1, Ssc4d, Sspn, St7, Stambpl1, Stard3nl, Stim2, Stk33, Stk38l, Ston2, Stox1, Strada, Styxl1, Suclg2, Sult1a1, Sumf2, Susd2, Susd4, Syn1, Syn2, Sytl1, Taar1, Tango2, Tap1, Tapbpl,
Tarbp2, Tax1bp1, Tax1bp3, Tbc1d25, Tbc1d2b, Tbc1d8, Tcea2, Tcea3, Tceal3, Tceal5, Tcta, Tekt4, Tesmin, Tgif1, Thnsl2, Tia1, Timp2, Tinagl1, Tlcd4, Tlr4, Tmcc2, Tmed3, Tmem102, Tmem132a, Tmem134,
Tmem143, Tmem175, Tmem176a, Tmem176b, Tmem179, Tmem179b, Tmem184a, Tmem205, Tmem218, Tmem220, Tmem223, Tmem231, Tmem243, Tmem25, Tmem37, Tmem54, Tmem62, Tmem63c, Tmem86a, Tmem88, Tmod4, Tnfaip8l1, Tnfaip8l2, Tnfsf15, Tnnc2,
Tox, Tpm2, Trappc6a, Trim3, Trim37, Trim54, Triqk, Tsku, Tst, Ttc21a, Ttll9, Tyw3, Uap1l1, Uba7, Ubd, Ublcp1, Ubox5, Ubxn4, Ubxn8, Ulk2, Unc50, Unc80, Uros, Usp18, Vnn1,
Vps11, Vps26b, Wbp1, Wdr41, Wdr45, Wfdc1, Wfdc6a, Wif1, Wls, Wnt10b, Wnt6, Wtip, Xpc, Yipf2, Yjefn3, Ypel3, Zc3h8, Zcchc2, Zdhhc1, Zdhhc22, Zfand2a, Zfpm2, Zkscan3, Znrd2, Zswim4,
Zxdc, Zyx

Gene list: HD-specific Set Of Genes (Cluster 1) PMID28499347
Study: PMID:28499347
